Organism: Homo sapiens
Source: Enrichr library Diabetes Perturbations GEO 2022
Set type: genes differentially expressed in disease samples or models against controls
Resource: https://appyters.maayanlab.cloud/#/Gene_Expression_T2D_Signatures

Up-regulated or higher (220):
A1CF, AASS, ABCC12, ABCC9, ACTA2, ADAM22, ADAMTS18, ADAMTSL2, ADRB1, ALDOB, ANGPTL7, ANKRD34C, AOC3, APLNR, APOF, AQP4, AQP7, ARG1, ARX, ASPM, ASPN, ATOH8, AVPR1B, BAIAP3, BMP3,
BMPR1B, CACNA2D2, CALB1, CAPN9, CBLN4, CC2D2A, CCNB1, CD248, CD300LG, CDH8, CDO1, CDX4, CFI, CHST9, CILP, CIMIP2A, CLDN9, CMYA5, COL15A1, COL1A1, COL1A2, COL3A1, COL6A1, COL6A2, COL6A3,
COL6A6, COL8A2, COLGALT2, CORIN, CTHRC1, CTXN2, CX3CR1, CYGB, CYP1A1, DCX, DNAH11, DNAH9, DPP10, E2F2, EDN3, EFCC1, EFNB3, EMCN, ETV1, EXOC3L2, FAM167B, FAM217A, FAP, FBP1, FER1L6,
FEV, FFAR3, FLT1, FMO2, FMOD, FOLR1, FOXN1, FREM2, G6PC2, GABRG1, GALNT13, GALR1, GCG, GFAP, GFRA1, GHSR, GLB1L2, GP5, GPBAR1, GPER1, GPIHBP1, GPR119, GPR179, GPR183, GPX3,
GRIA2, HAPLN1, HCAR1, HEPACAM2, HEYL, HHATL, HS3ST6, IGSF21, INSC, IRX1, IRX2, KCNAB3, KCNF1, KCNH5, KCNIP3, KCNJ3, KCNJ4, KCNJ8, KCNK16, KCNK3, KDM2B, KDR, KL, KLB, KLHL13,
KLHL14, KLHL23, LGALS12, LMO3, LOXL3, LRRN2, LRRTM2, LRRTM4, LUZP2, LY6H, MAFA, MAP3K19, MC4R, MFAP2, MGP, MMRN2, MPZ, MSTN, MYADML2, MYL9, NDST4, NEUROG3, NLGN3, NTRK2, NXPH1,
OLFM3, OLFML2A, OPRL1, OTOF, OXTR, P2RY12, PCDHB6, PCOLCE2, PDK4, PDX1, PEG10, PLPPR1, PLVAP, PLXNB3, POU3F4, POU6F2, PPP1R17, PPY, PRLR, PROC, PRSS23, PTPRB, PYY, RASL10B, RBP3,
RCN3, RHBDL1, RHD, RIMBP3, RNF112, RXFP2, SACK1D, SCIN, SCML4, SCN7A, SERPIND1, SFRP5, SLC27A2, SLC2A2, SLC38A5, SLC38A8, SLC5A9, SLITRK6, SMARCA1, SORCS2, SOX18, SPON2, SST, SSTR2, ST6GALNAC6,
SYT3, TERT, TH, THBS2, TIE1, TRPA1, TTR, TUBB1, UCN3, UNC5CL, UPK3A, VSNL1, VSTM4, VWA5B1, VWA5B2, VWDE, VWF, WDR6, WNK3, XRCC3

Gene set: GSE101722 ML351+ProinflamCytokine Mm Islet
Study: GSE101722
